estriol_mouse_uterus_GSE23241_ligand:150
Mus musculus, Enrichr library Ligand Perturbations from GEO

Study: GSE23241
Set type: genes differentially expressed after treatment with a ligand
Resource: http://www.ncbi.nlm.nih.gov/geo/

Up-regulated or higher (339):
Ccn1, Ppp2r2d, Ighg3, Fos, Bag5, Sgk1, Adh1, Pakap, Arc, Slc7a5, Raly, Ngdn, Arl4c, Hspa8, Unc45a, Actg1, Cycs, Srsf5, Saraf, Rhoc, Gadd45a, Nop58, Cebpd, Ahsa1, Cpb1,
Bcl6, Fbl, Ctrc, Aldh1a2, Cpa1, Rrs1, 4833439L19Rik, Tubb6, Pcna, Cox6a1, Timm10, Pcbp1, Ighm, Cnn1, Vapa, Atf4, Ubtf, Phlda1, Hspa5, Aqp5, Ezr, Anp32b, Ube2e1, Maff, Hnrnpf,
Fbln2, Ran, Bcat1, Kcns3, Adamts1, Srrm2, Wfs1, Med10, Slc35b1, Clps, Alyref, Eva1a, Col8a2, Mad2l1, Ogn, Twist2, F3, Zyx, Krt83, Hsph1, Pcp4l1, Htra1, Hk2, Mnt, Amy1,
Ppp2ca, Ngfr, Timp3, Prrx2, Ddx17, Sfpq, Nectin1, Tiparp, Slc25a5, Ctsb, Klf2, Gadd45g, Btg2, Tlnrd1, Atf3, Mrpl20, H2ax, Mknk2, Cldn7, Cd74, Hnrnph1, Dusp1, Blnk, Nhp2, Ddx54,
Ss18, Prss3b, Tm4sf1, Plet1, H3c14, Tpm4, Klf4, Polr2l, Prss2, Polr2m, Ets2, Litaf, Ube2s, Ckb, Eif1, Adm, Dnajb11, Nip7, Errfi1, Rassf1, Vegfa, Igh-V10, Hspd1, Hsd17b11, Nme2,
Ier5, Map7d1, Rbmxl1, Snrk, Hmga1, Id1, Cela1, Ier3, Tmcc3, Rhou, Crispld2, Srm, Tmem119, Pno1, Ier2, Pacsin3, Eif3b, Lyz1, Odc1, Phc2, Amy2a5, Hrh1, Hey1, Gdf15, Mrpl43,
Tuba1c, Nop2, Ramp3, Igkv14-111, N4bp3, D630039A03Rik, Eif3j1, Cyc1, Stat3, Jph2, Prelid3b, Rab5if, Hnrnpu, Serp1, Lzts2, Hnrnpab, Dusp6, Slc12a4, Ighv14-4, Srsf2, Ptpn1, Pprc1, Lamb1, Mzb1, Bhlhe40,
Wwc2, Exosc6, Tnfrsf12a, Dab2ip, Cct7, Rasd1, Tex2, Manf, Rnase1, Tppp3, Tmem200a, Tns1, Nfkbia, Kpna2, Zg16, Plekhg3, Tbc1d10b, Iglv1, Map1lc3b, Bst2, Plk2, Mtch1, Nfil3, Slpi, Ubb,
Phf10, Atxn2l, Pgam1, P2ry14, Stat5a, Inhbb, Sertad1, Pnlip, Herpud1, Ppid, Csnk1a1, Nifk, Dnajb1, Mapkapk2, Caskin2, Gas6, Zbtb35, Cela3b, Mcl1, Wnt4, Pnliprp1, Morf4l2, Col6a4, Nr4a1, Psmd3,
Tspan14, Jdp2, Cdc42ep1, Eif4a1, Sec61b, D430019H16Rik, Cela2a, Ighg, Gps1, Krt86, Atp1a1, P4ha2, Sycn, Greb1, Mat2a, Fbxo31, Pgf, Cox5a, 2310022B05Rik, Rasl2-9, Hsp90b1, Slc16a1, Hsp90aa1, Csrp1, Ackr3,
Iglc3, Nxph3, Pim3, Rheb, Reg1, Chsy1, Plcd1, Akt1, Ctrb1, Nfe2l1, Ccdc86, C1qbp, Krt85, Wdr1, Akirin1, Sh3pxd2a, Zfp469, Reg2, Isyna1, Snx5, Aldoa, Fasn, Ctps1, Nrtn, Ppan,
Pnp, Oaz1, Try5, Nop56, Jchain, Tsen54, C3, Igkv4-55, Dok7, Cd52, Egr1, Pou2af1, Junb, Ralb, Bcar1, Jund, Dhx30, Ctss, Ubc, Sra1, Pdxk, Ncor2, Atf5, Socs1, Phf23,
Prss3, Cnbp, Itgb3, Eif3g, Midn, Btg3, Cel, Dynll1, Map2k1, Slc39a7, Adamts4, Dnttip2, Cnn2, Hyal2, Ddx5, Dennd2a, Krt7, Ctr9, Eif2s2, Socs3, Marco, Creld2, Zfpm1, Padi1, Perp,
Nrip1, Hbegf, Psen2, Actr3, Cpa2, Cebpb, Dusp2, Gpx1, Klk1b5, Fpgs, Psmb6, Srf, Scyl1, Txnrd1

Down-regulated or lower (261):
0610009L18Rik, 2410022M11Rik, Snhg20, Rab7b, Abhd4, Acaa2, Acbd4, Acot1, Acot13, Adgra2, Ak3, Alb, Aldh1a1, Aldh6a1, Anapc13, Anpep, Antkmt, Anxa1, Apcdd1, Aqp1, Arhgef25, Atp5pf, Iftap, BC048679, Bok,
Btg1, Grcc10, C1ra, Calb1, Casp2, Cavin1, Cavin2, Cbr3, Cbx6, Ccdc80, Ccng2, Cd248, Cd83, Cdkn1c, Cfd, Chchd10, Cirbp, Clca1, Cldn5, Clmp, Cnppd1, Col18a1, Col1a1, Cox6c, Cox7a2l,
Crip2, Crybg3, Ctsl, D10Bwg1070e, Dbp, Dcn, Dusp26, Dynlt1b, Echdc2, Echs1, Eci2, Eef1a1, Eef2, Eeig2, Efemp1, Eif3h, Esr1, Eva1b, Fam171a2, Fam193b, Fance, Fau, Fbln1, Fbxo32, Fhl1,
Fra10ac1, Fxyd4, Fxyd6, Fzd1, Gabarapl1, Galnt15, Gas1, Gata2, Gm13777, Gm6548, Gm6607, Gmpr, Gng11, Grb7, Gsn, Gstm1, Gstm3, H2az2, Haus4, Hbp1, Hdac5, Hdc, Hddc2, Hic1, Hoxa10,
Hoxa11, Hyi, Ifitm1, Ifitm3, Ifngr1, Igf2r, Igfbp6, Igfbp7, Inmt, Irf2bp2, Irf6, Islr, Itm2b, Kank3, Kcnj8, Kctd15, Krt18, Laptm4a, Lars2, Ldhb, Lrig3, Lrrc17, Lum, Marcks, Matn2,
Meis2, Mfap4, Mfge8, Mgp, Mgst1, Mical1, Mid1ip1, Mmp11, Mmp14, Mrpl23, MARC2, Myh11, Myl6, Myl9, Nbl1, Ndp, Ndufa13, Ndufb11, Ndufc2, Nedd4, Nenf, Nfic, Nod1, Npdc1, Npm1,
Nr2f2, Pagr1a, Pbxip1, Pcmtd1, Pcp4, Pdgfra, Pdlim3, Penk, Pgrmc1, Gpi1, Pigt, Plekho1, Plekhs1, Plin2, Plin3, Plpp3, Pls3, Pmp22, Ppic, Prap1, Prdx2, Prelp, Prxl2a, Ptgr3, Rabac1,
Rack1, Ramp2, Rarres2, Rbm24, Rdm1, Rgma, Rgs2, Rin2, Rp9, Rpl10a, Rpl13a, Rpl17, Rpl18, Rpl18a, Rpl22, Rpl22l1, Rpl23a, Rpl26, Rpl27, Rpl28, Rpl3, Rpl30, Rpl32, Rpl34, Rpl35,
Rpl36, Rpl36a, Rpl39, Rpl6, Rpl7, Rplp0, Rplp2, Rps10, Rps11, Rps14, Rps15a, Rps16, Rps17, Rps20, Rps21, Rps23, Rps27, Rps28, Rps29, Rps4x, Rps5, Rps6, Rps7, Rps8, Rps9,
Rspo1, Rsrp1, S100a10, S100a6, Scx, Selenbp1, Selenbp2, Selenop, Serpina1d, Sfrp2, Sirt3, Slc25a11, Slc39a4, Slc7a8, Snhg18, Sparcl1, Sqstm1, Tgfbi, Thra, Thy1, Timp2, Tle1, Tmem140, Tomm7, Tpm2,
Trio, Tsc22d3, Txnip, Uba52, Ubald2, Vkorc1, Wfdc2, Zbtb12, Zfp36l1, Zfp503, Zfyve21
